Set: BRD-A89067742_HTS 10765_PC3_24.0_h_10.0_um
Species: Homo sapiens
Database: Harmonizome dataset LINCS L1000 CMAP Signatures of Differentially Expressed Genes for Small Molecules
Set type: small molecule perturbation
Association: gene-small molecule associations by differential expression of gene following small molecule perturbation
Measurement: gene expression by L1000 assay

Increased expression (18):
1060P11.3, ACKR3, CD24, CEACAM1, COMP, EZR, HBB, LGALS4, MEF2C, MTHFD2, OASL, PHGDH, S100A4, SLC16A1, SPINK1, ST6GAL1, SYBU, WT1

Decreased expression (35):
ADAMTS1, ALDH1A3, AQP3, BASP1, CENPU, CIRBP, COL6A2, COPB2, CXCL12, CXCL14, DMXL2, FGF13, FLRT3, FN1, GALNT7, IGFBP3, JPT1, KIF14, LOXL2, MAP4K4, MSMB, NUSAP1, PCCB, PGD, PIN1,
RPL38, RPS11, S100A8, STC1, STUB1, TACSTD2, TARP, TSPAN4, TUSC3, WNT5A
